Organism: Homo sapiens
Source: CM4AI KOLF21J CRISPRi Gene Perturbation Atlas, Harmonizome

Up-regulated genes (207):
ABCA12, ABCB11, ABCC11, ABCC8, ABLIM2, ADIG, AKR1B15, AMN, ANXA2R, APOC4, ARAP1, ARID4A, ASAP1, ATP2B3, AVPR1B, BARX2, BMAL1, BMF, BNIP2, C1orf162, C1QTNF1, C3orf22, C5orf58, CACNG3, CAPN9,
CARD16, CASP4, CATSPER1, CATSPER3, CBLN2, CD200, CD53, CELA2A, CES2, CFAP45, CFAP97D2, CHIC2, CHRNA6, CMKLR1, COMMD2, COMP, CRYBG1, CXCR5, CYP2C9, CYP2D6, CYP4B1, CYP4F22, DAO, DBH, DCX,
DIPK2B, DMTN, DRC1, DSPP, EDDM3A, EGLN3, ERICH4, ERMN, F2RL3, F7, FAM187B, FATE1, FGFBP2, FITM1, FMR1NB, FOLR1, FOXN3, FOXP3, FRK, FRMD7, GCH1, GCM2, GGT5, GIMAP8, GINS4,
GJB1, GJB3, GLYATL1B, GOLGA8H, GPLD1, GPRC6A, GRIA2, GTF2H3, GTF3C4, H2AC1, H2BC13, H2BC3, HEPH, HPR, HPS5, HRH4, ICAM4, IDO1, IGIP, IL1A, IL26, IMPG1, ING1, ITIH1, IZUMO3,
KCNH3, KHDC3L, KIF21B, KLHDC7A, KLK3, KLK5, KRABD2, KRT23, KRTAP13-4, LAMB4, LDLR, LIMS3, LOC124900192, LRRC15, LRRD1, LRRN4CL, LY6G6D, LYZL6, MAP1LC3B, MCHR1, MIPOL1, MNX1, MS4A6A, MTHFD1L, MUC22,
MYBBP1A, MYH4, NCR3, NDST4, NELL2, NOTCH2NLB, NR0B1, NRF1, NRXN2, OCA2, OR10A3, OR2B6, OR2J2, OR4D9, OTOP3, PATE1, PCDHB6, PCDHGC5, PDIA6, PEF1, PGAM4, PIK3IP1, PLA2G12B, PLAAT4, PLET1,
POLR2J2, PPIL3, PRRX1, PTGS1, PTH, PTPRK, PXYLP1, R3HDML, RAD50, RASSF10, RIPK4, RITA1, ROPN1L, RXFP2, SELENOW, SERINC4, SGCZ, SGMS1, SH3TC1, SLC10A5, SLC17A8, SLC35G5, SNX1, SP6, SPATA45,
SRP14, STBD1, TAFA3, TAS2R60, TBX1, TBX20, TCEA1, TEX35, TFEC, TGM6, THEMIS, TMEM156, TNRC18, TPH2, TRARG1, TRIM55, TRPV2, TSPYL6, TTC13, UPK3A, UTS2R, VAV1, VIPAS39, WNT9B, XCR1,
ZCCHC7, ZMYND12, ZNF512B, ZNF789, ZNF846, ZPBP, ZSCAN5B

Silenced gene: DUXB
